Organism: Homo sapiens
Source: Enrichr library HDSigDB Human 2021
Set type: gene signatures collected for Huntington's disease research
Resource: https://www.hdinhd.org/

Genes (49):
- AICDA (activation induced cytidine deaminase)
- ALAS2 (5'-aminolevulinate synthase 2)
- ALDH3B2 (aldehyde dehydrogenase 3 family member B2)
- ATP1B2 (ATPase Na+/K+ transporting subunit beta 2)
- BCAR1 (BCAR1 scaffold protein, Cas family member)
- CCDC87 (coiled-coil domain containing 87)
- CHST8 (carbohydrate sulfotransferase 8)
- COX6B2 (cytochrome c oxidase subunit 6B2)
- DAGLA (diacylglycerol lipase alpha)
- DGKH (diacylglycerol kinase eta)
- DOC2B (double C2 domain beta)
- ELN (elastin)
- EXTL1 (exostosin like glycosyltransferase 1)
- FAM107B (family with sequence similarity 107 member B)
- FAM187A (family with sequence similarity 187 member A)
- FOXP4 (forkhead box P4)
- GABBR2 (gamma-aminobutyric acid type B receptor subunit 2)
- GCHFR (GTP cyclohydrolase I feedback regulator)
- GLDC (glycine decarboxylase)
- GPR50 (G protein-coupled receptor 50)
- GRID2IP (Grid2 interacting protein)
- HBA1 (hemoglobin subunit alpha 1)
- HBA2 (hemoglobin subunit alpha 2)
- HRH3 (histamine receptor H3)
- IGFBP5 (insulin like growth factor binding protein 5)
- ITGB6 (integrin subunit beta 6)
- KRT1 (keratin 1)
- KY (kyphoscoliosis peptidase)
- LHX5 (LIM homeobox 5)
- MAFA (MAF bZIP transcription factor A)
- NRSN2 (neurensin 2)
- OPN3 (opsin 3)
- PCDHGC5 (protocadherin gamma subfamily C, 5)
- PELP1 (proline, glutamate and leucine rich protein 1)
- PHYHIP (phytanoyl-CoA 2-hydroxylase interacting protein)
- PRKCG (protein kinase C gamma)
- PRRT2 (proline rich transmembrane protein 2)
- PTPRM (protein tyrosine phosphatase receptor type M)
- RAPGEFL1 (Rap guanine nucleotide exchange factor like 1)
- RGS8 (regulator of G protein signaling 8)
- RHOBTB2 (Rho related BTB domain containing 2)
- ROPN1 (rhophilin associated tail protein 1)
- ROPN1B (rhophilin associated tail protein 1B)
- RPS16 (ribosomal protein S16)
- SCAMP3 (secretory carrier membrane protein 3)
- SH2D4B (SH2 domain containing 4B)
- SLC28A2 (solute carrier family 28 member 2)
- SLC29A3 (solute carrier family 29 member 3)
- SORCS2 (sortilin related VPS10 domain containing receptor 2)

Gene list: Down-regulated Genes In Cerebellum Of 3 Wk ATXN2Q127 Mice E-MTAB-6293
Study: E-MTAB-6293
